Set: BRD-K12867552_THM-I-94_VCAP_6.0_h_10.0_um
Species: Homo sapiens
Database: Harmonizome dataset LINCS L1000 CMAP Signatures of Differentially Expressed Genes for Small Molecules
Set type: small molecule perturbation
Association: gene-small molecule associations by differential expression of gene following small molecule perturbation
Measurement: gene expression by L1000 assay

Increased expression (64):
1060P11.3, ABAT, ALDOC, AQP1, AREG, ATF3, ATP1B1, BTG2, CA2, CADM1, CALR, CD24, CD55, CFD, CITED2, CREM, DLK1, DNAJB1, EMP1, EZR, FOSB, FOXF1, GATM, GNAI2, GSTM3,
HSPA2, HSPA6, IFI27, IGFBP5, IL32, INSIG1, MAGEA3, MAGEA6, METRN, MGP, MLF1, MMD, MT1X, NOSIP, NR4A2, OSBPL3, PDE4B, PDP1, PLAT, PLAU, PNP, PROM1, PRSS21, RAD9A, RBP1,
RGCC, RGS16, RGS2, SGK1, SOD2, SOX4, SPTAN1, SST, STC1, STK17A, STX1A, UCHL1, ZFP36, ZFP36L1

Decreased expression (70):
GAS2, KIF20A, USP22, IRS2, GSPT2, EEF1D, IGFBP3, GAS1, UBE2C, PAICS, USP7, VDAC1, TARP, YWHAE, SPRY2, KLK2, TPM1, KLK3, NUP62, WARS1, PUF60, HOXB7, CDK4, KPNB1, TSPAN8,
DKK1, CDH11, RPS11, PLK1, CKAP4, RPL27A, IGF1R, CCND1, KRT15, MRPS2, SLC7A11, SPR, ITGB5, FXYD3, SLC7A1, SPDEF, ANKRD10, WDR43, BASP1, CTSL, ZMYM2, SORD, NR2F2, MSMB, CSK,
CCNA2, STEAP1, NEFH, TLK1, ECPAS, YBX3, RCN1, MYC, OBSL1, CDC20, CBR3, TP53, POSTN, C2CD5, ALCAM, ATF5, CCN3, TLCD3A, HOXC6, MGST2
